# Integrative Proteomics Non-Degradative Ubiquitylation GSE128154 1

Organism: Mus musculus
Source: Enrichr library RNAseq Automatic GEO Signatures Mouse
Set type: genes differentially expressed between conditions of a GEO RNA-seq study

Up-regulated or higher (250):
Ifrd2, Bysl, Cacybp, Rsl24d1, Pomgnt1, Nip7, Mrpl17, Rrp12, Tfdp1, Simc1, Rxra, Rars1, Cct3, Lilrb4a, Shmt1, Nhp2, Rnf149, Atad3a, Nefh, Eef1e1, Ppid, Mtrr, Hspa9, Fam162a, Eif3j1,
Smyd5, Snu13, Irf8, Mfsd2a, Eif1a, Prpf31, Nle1, Pin1, Rrp15, Shfl, Yrdc, Aimp2, Znhit6, Ergic1, Gpn1, Fkbp4, Gpatch4, Fbl, Qtrt2, Bend3, Mettl1, Ebna1bp2, Prmt7, Kti12, Metap1,
Stx6, Nifk, Gnl2, Mettl2, Heatr3, Rabggtb, Gcsh, Pwp1, 9130401M01Rik, Srsf2, Ppan, Tnf, Mettl16, Map2k3, Alg3, Phgdh, Chlsn, Epop, Ruvbl1, Rrp1b, Pusl1, Ddx56, Lta, Sigmar1, Wdr77,
Eif5b, Ltv1, Shmt2, Polr1g, Nomo1, Pop1, Serbp1, Ptprs, Rsl1d1, Phb1, Srsf7, Pelp1, Usp36, Dkc1, Ppp1r14b, Pgam1, Chchd4, Cd44, Naa50, Psmd7, Ncs1, Ipo5, Tagap, Tomm40, Cdca7,
Ppa1, Stip1, Tnfsf11, Smyd2, Fam98a, Apex1, Eif2s1, Tnfrsf9, Ttc27, C1qbp, Myc, Carm1, Zfp593, Rpf2, Gar1, Shq1, Slc1a5, Denr, Noc2l, Lyar, Rcl1, Pes1, Polr3d, Lad1, Exosc6,
Eif3j2, Tdg, Pwp2, Elac2, Gnl1, Nsun5, Hnrnpab, Tma16, Cdv3, Dusp2, Psme3, Usp10, Nolc1, Icam1, Timm10, Hsph1, Wdr46, Ctu2, Mrps18b, Hsd17b12, Umps, Pus1, Pa2g4, Pus7, Gadd45b,
Myo10, Hspd1, Brix1, Amd1, Slc16a1, Pals2, Adarb1, Mrpl12, Lap3, Phb2, Pno1, Bop1, Wdr74, Telo2, Gnl3, Mtap, Snapc4, Ung, Tnfrsf4, Bcl2l1, Piezo1, Rrs1, Aen, Fpgs, Cd69,
Grwd1, Pabpc4, Pim3, Pum3, Pinx1, Nfkbia, Nop16, Las1l, Eif2b3, Srm, Thop1, Ipo4, Ctps1, Slc25a22, Ca12, Ranbp1, Bcl2a1b, Prpf19, Nfkbid, Ankrd13b, Farsa, Exosc2, Timm17a, Trmt61a, Eif5a,
Dusp5, Gtpbp4, Klf16, Tbrg4, Furin, Hspe1, Nop2, Nop58, Tada2a, Mrto4, Ruvbl2, Eif4a1, Naf1, Wdr18, Prmt1, Fabp5, Ccdc86, Tbl3, Cluh, Timm50, Noc4l, Slc3a2, Asns, Mthfd1, Pdcd11,
Cinp, Nufip1, Gps1, Set, Ftsj3, Serpinb9, Rrp9, Relb, Nek6, Eif4e, St6galnac4, Cnbp, Pfas, Ppif, Ndufaf4, Mybbp1a, Zmynd19, Timcc, Adsl, Tnfsf14, Ybx3, Sema7a, Nat10, Dhx37, Aatf

Down-regulated or lower (250):
4930523C07Rik, Abca7, Abcd1, Abtb1, Acox3, Acp5, Acss1, Acss2, Adcy7, Add3, Adgre5, Ahnak, AI467606, Arhgap1, Arhgap18, Arhgap19, Arhgap4, Arhgap45, Arhgap9, Arhgdib, Arhgef1, Arhgef18, Arsa, Atg2a, Atg9a,
Atosa, Atp1b3, Axin2, B4galt1, Bbs9, Bin2, Bnip3l, Btg2, Cacnb3, Calcoco1, Card6, Ccm2, Ccng2, Ccni, Ccr2, Cd4, Cdc25b, Cdc42se1, Cdc42se2, Cdca2, Cdk19, Cdkn1b, Cdkn2d, Cenpe, Cenpf,
Chp1, Cirsr, Ckap2l, Clspn, Cnn2, Cnppd1, Cnst, Commd8, Cpt1a, Crebl2, Ctdsp1, Ctdsp2, Ctsd, Dck, Ddit4, Def6, Dennd1c, Dgka, Cit, Dlgap5, Dnah8, Dnm2, E2f2, Ect2, Elovl5,
Entpd5, Entrep3, Esco2, Esyt2, F2rl1, Faah, Fam117a, Fam78a, Fbxl20, Fbxo32, Fgd3, Filip1l, Fli1, Fmnl1, Frmd8, Galnt10, Gimap3, Gimap4, Gimap6, Gimap7, Gmfg, Gnai2, Gpr132, Gpsm3, Grk2,
Grk6, Hbp1, Hdac5, Hectd3, Hexb, Hmg20a, Hp1bp3, Hvcn1, Ift80, Il16, Il17ra, Il7r, Ing1, Inpp4a, Inpp5k, Ip6k1, Itga7, Itgb7, Jakmip1, Kif11, Kif15, Kif22, Klf2, Klhl24, Klhl6,
Kntc1, Laptm5, Lbh, Lbr, Ldlrap1, Lef1, Leprot, Lrch4, Lsp1, Madd, Map4k2, Mical1, Mki67, Mknk2, Mrtfa, Psap, Mxd4, Myo1f, N4bp2l1, Naga, Narf, Nbr1, Ncapd2, Ncapg, Ngly1,
Nherf1, Nipal3, Nlrc3, Nqo2, Nusap1, Orai2, Osbpl5, Osbpl9, Otulinl, Pck2, Pclaf, Pcmtd2, Pdcd4, Pde3b, Pde4d, Pdk1, Phf21a, Pik3ip1, Pik3r1, Pitpnm1, Plekhg2, Pnrc2, Ppm1m, Ppp2r5c, Prc1,
Prkd2, Prr13, Ptgir, Qsox1, Rab27a, Rab37, Ranbp10, Rasa3, Rasgrp2, Rassf2, Rb1, Rbl2, Retreg3, Rflnb, Rgs14, Rin3, Ripor2, Rnf38, Rrm2, S1pr1, S1pr4, Sec22c, Selenop, Selplg, Serinc3,
Sfxn3, Sh2d3c, Shcbp1, Sike1, Skap1, Slc12a6, Slc25a23, Slc25a45, Slc28a2, Slc43a2, Snx14, Snx20, Add1, St6gal1, St8sia1, Stat4, Stil, Stim1, Stk10, Stk17b, Stk38, Stk4, Stx5a, Sun2, Tbc1d10c,
Tcf19, Tcf7, Tcp11l2, Tdrp, Tecpr1, Tmc6, Tmem59, Top2a, Tpcn1, Traf3ip3, Trim5, Trp53inp1, Tspan32, Ttc38, Ttyh3, Tuba1a, Txnip, Ube2h, Ulk1, Ypel3, Ypel5, Zer1, Zfp260, Zfp36l2, Zfp395

Study: GSE128154
